DA-75-KD59_0.1uM
Homo sapiens, Harmonizome dataset NIBR DRUG-seq U2OS MoA Box Gene Expression Profiles

Dose=0.1uM, (2S,3R)-N1-((S)-3,3-dimethyl-1-(methylamino)-1-oxobutan-2-yl)-N4-hydroxy-3-(hydroxymethyl)-2-p-tolylsuccinamide, MMP-13 (Collagenase 3) Inhibitors;MMP-9 (Gelatinase B) Inhibitors;MMP-1 (Interstitial Collagenase) Inhibitors;ADAM17 (TNF-alpha-Converting Enzyme (TACE) Inhibitors);MMP-2 (Gelatinase A) Inhibitors targeting MMP1, MMP2, MMP9, MMP13, ADAM17 (Novartis, 9907830)

Link: https://pubchem.ncbi.nlm.nih.gov/compound/9907830
Set type: drug perturbation
Association: gene-drug perturbation associations by differential expression of gene following drug perturbation
Measurement: gene expression by RNA-seq

Increased expression (9):
- OXA1L (OXA1L mitochondrial inner membrane insertase)
- MYL2 (myosin light chain 2)
- PPDPF (pancreatic progenitor cell differentiation and proliferation factor)
- PGP (phosphoglycolate phosphatase)
- GNG5 (G protein subunit gamma 5)
- CD59 (CD59 molecule (CD59 blood group))
- DAD1 (defender against cell death 1)
- UQCRC1 (ubiquinol-cytochrome c reductase core protein 1)
- ST3GAL3 (ST3 beta-galactoside alpha-2,3-sialyltransferase 3)

Decreased expression (5):
- SNN (stannin)
- PDLIM3 (PDZ and LIM domain 3)
- EPS15 (epidermal growth factor receptor pathway substrate 15)
- SLC25A44 (solute carrier family 25 member 44)
- LARP4 (La ribonucleoprotein 4)
